AF-18-FX20_1uM
Homo sapiens, Harmonizome dataset NIBR DRUG-seq U2OS MoA Box Gene Expression Profiles

Dose=1uM, Etiron, Nitric Oxide Synthase Inhibitors targeting NOS3 (Novartis, 5139)

Link: https://pubchem.ncbi.nlm.nih.gov/compound/5139
Set type: drug perturbation
Association: gene-drug perturbation associations by differential expression of gene following drug perturbation
Measurement: gene expression by RNA-seq

Increased expression (1):
- AKR1B15 (aldo-keto reductase family 1 member B15)

Decreased expression (1):
- MYO18A (myosin XVIIIA)
